Organism: Homo sapiens
Source: Enrichr library LINCS L1000 Chem Pert
Set type: genes differentially expressed after treatment with a drug or compound
Resource: https://clue.io/

Up-regulated or higher (52):
- ACSF2 (acyl-CoA synthetase family member 2)
- ACTL7A (actin like 7A)
- ALDH3A1 (aldehyde dehydrogenase 3 family member A1)
- APMAP (adipocyte plasma membrane associated protein)
- ASGR2 (asialoglycoprotein receptor 2)
- ATP11B (ATPase phospholipid transporting 11B (putative))
- CAPG (capping actin protein, gelsolin like)
- CDH3 (cadherin 3)
- CHAC1 (ChaC glutathione specific gamma-glutamylcyclotransferase 1)
- CHERP (calcium homeostasis endoplasmic reticulum protein)
- CXCR5 (C-X-C motif chemokine receptor 5)
- ENDOU (endonuclease, poly(U) specific)
- HLA-DRA (major histocompatibility complex, class II, DR alpha)
- IFNAR1 (interferon alpha and beta receptor subunit 1)
- IGHM (immunoglobulin heavy constant mu)
- IL16 (interleukin 16)
- IL17RC (interleukin 17 receptor C)
- ITPKA (inositol-trisphosphate 3-kinase A)
- KAT8 (lysine acetyltransferase 8)
- KAZALD1 (Kazal type serine peptidase inhibitor domain 1)
- KAZN (kazrin, periplakin interacting protein)
- KBTBD11 (kelch repeat and BTB domain containing 11)
- KRT31 (keratin 31)
- LAPTM4A (lysosomal protein transmembrane 4 alpha)
- LMX1B (LIM homeobox transcription factor 1 beta)
- MAP7D1 (MAP7 domain containing 1)
- MLNR (motilin receptor)
- NFATC3 (nuclear factor of activated T cells 3)
- NFKBIB (NFKB inhibitor beta)
- NPAS1 (neuronal PAS domain protein 1)
- NPDC1 (neural proliferation, differentiation and control 1)
- NPEPL1 (aminopeptidase like 1)
- OPRPN (opiorphin prepropeptide)
- P2RY2 (purinergic receptor P2Y2)
- PPP2R5A (protein phosphatase 2 regulatory subunit B'alpha)
- PRELP (proline and arginine rich end leucine rich repeat protein)
- PRPF18 (pre-mRNA processing factor 18)
- PTH (parathyroid hormone)
- PTMA (prothymosin alpha)
- REEP4 (receptor accessory protein 4)
- RPA1 (replication protein A1)
- RREB1 (ras responsive element binding protein 1)
- SNX11 (sorting nexin 11)
- TANK (TRAF family member associated NFKB activator)
- TAPBPL (TAP binding protein like)
- TAX1BP1 (Tax1 binding protein 1)
- TCEA2 (transcription elongation factor A2)
- TCTN1 (tectonic family member 1)
- TDRD3 (tudor domain containing 3)
- TJAP1 (tight junction associated protein 1)
- TMEM106C (transmembrane protein 106C)
- TMEM230 (transmembrane protein 230)

Down-regulated or lower (54):
- GK2 (glycerol kinase 2)
- CORIN (corin, serine peptidase)
- GPC4 (glypican 4)
- COMT (catechol-O-methyltransferase)
- FAM163A (family with sequence similarity 163 member A)
- GPR18 (G protein-coupled receptor 18)
- POLR1HASP (POLR1H antisense, pseudogene)
- EXT2 (exostosin glycosyltransferase 2)
- CFLAR (CASP8 and FADD like apoptosis regulator)
- ARHGAP28 (Rho GTPase activating protein 28)
- ADAM20 (ADAM metallopeptidase domain 20)
- AKR1C1 (aldo-keto reductase family 1 member C1)
- ZZEF1 (zinc finger ZZ-type and EF-hand domain containing 1)
- H4C4 (H4 clustered histone 4)
- GREM2 (gremlin 2, DAN family BMP antagonist)
- ZRSR2 (zinc finger CCCH-type, RNA binding motif and serine/arginine rich 2)
- IGFBP1 (insulin like growth factor binding protein 1)
- GNB5 (G protein subunit beta 5)
- GULP1 (GULP PTB domain containing engulfment adaptor 1)
- PLEKHJ1 (pleckstrin homology domain containing J1)
- ZNF839 (zinc finger protein 839)
- ZNRF4 (zinc and ring finger 4)
- BEND5 (BEN domain containing 5)
- CA12 (carbonic anhydrase 12)
- CRHR1 (corticotropin releasing hormone receptor 1)
- ZP2 (zona pellucida glycoprotein 2)
- CACNB1 (calcium voltage-gated channel auxiliary subunit beta 1)
- CRHR2 (corticotropin releasing hormone receptor 2)
- ACTB (actin beta)
- ZSCAN12 (zinc finger and SCAN domain containing 12)
- ACOX1 (acyl-CoA oxidase 1)
- AGO2 (argonaute RISC catalytic component 2)
- ARID1A (AT-rich interaction domain 1A)
- ATP1A1 (ATPase Na+/K+ transporting subunit alpha 1)
- ABRAXAS2 (abraxas 2, BRISC complex subunit)
- ACSBG1 (acyl-CoA synthetase bubblegum family member 1)
- ZNHIT1 (zinc finger HIT-type containing 1)
- CLDN7 (claudin 7)
- ATF4 (activating transcription factor 4)
- HFE (homeostatic iron regulator)
- ARL4C (ARF like GTPase 4C)
- ZYX (zyxin)
- CDH4 (cadherin 4)
- CDC42BPA (CDC42 binding protein kinase alpha)
- BBS4 (Bardet-Biedl syndrome 4)
- GH1 (growth hormone 1)
- ZPBP (zona pellucida binding protein)
- CSN3 (casein kappa)
- ATG3 (autophagy related 3)
- ZNF84 (zinc finger protein 84)
- ZSCAN16 (zinc finger and SCAN domain containing 16)
- ZNF93 (zinc finger protein 93)
- ZNF79 (zinc finger protein 79)
- ATP6V0A2 (ATPase H+ transporting V0 subunit a2)

Gene list: CPC004 HA1E 24H-bromhexine hydrochloride-10.0
